Gene list: AB-11-VI02_0.01uM
Species: Homo sapiens
Database: Harmonizome dataset NIBR DRUG-seq U2OS MoA Box Gene Expression Profiles
Description: Dose=0.01uM, Amlodipine (Novartis, 2162)
Link: https://pubchem.ncbi.nlm.nih.gov/compound/2162
Set type: drug perturbation
Association: gene-drug perturbation associations by differential expression of gene following drug perturbation
Measurement: gene expression by RNA-seq

Increased expression (3):
PPDPF, NONO, PFN1

Decreased expression (7):
COX6A1, KRT75, MVP, MFAP2, RPS15, PLXNB2, ANAPC11
